# CPC003 HCC515 24H-ranitidine-10.0

Organism: Homo sapiens
Source: Enrichr library LINCS L1000 Chem Pert
Set type: genes differentially expressed after treatment with a drug or compound
Resource: https://clue.io/

Up-regulated or higher (42):
ADRA1A, ADRB3, ANK3, APBA1, ARFIP1, ATP7A, BCL6, BTBD2, BUB1, C14orf93, CCL18, CERS4, CIAPIN1, CLSTN3, CYP2C9, CYTH1, DDX6, DNAJA2, ELAVL4, ESR1, ETF1, GOLGB1, IFNA2, IL16, INF2,
ING1, LGI1, LMO4, MAMLD1, NOL3, NXT1, PCM1, PHKB, PKLR, RASGRF1, S100A13, SMNDC1, TRIM13, WIPF2, ZNF287, ZNF329, ZNF83

Down-regulated or lower (74):
ABCA6, ACTL7A, ADARB1, ANGPT2, ANKRD2, APOF, ARHGAP25, ATP6V0A1, ATRX, B3GALT1, BBX, BCKDHB, BCLAF1, BICD1, BNC2, BRD3OS, BTBD7, CALY, CAPZB, CCL19, CCL5, CCND2, CDHR1, CELSR3, CEP170,
CEP76, CHRNA4, CLEC16A, CLEC4M, COPZ1, CTNNA1, DCAF11, DDB1, DTX2, EHMT1, EID1, ELAVL1, ERLIN1, FASTKD1, FDFT1, GATA3, GFUS, GGCX, HAX1, ID4, IDUA, IFNGR1, IGFALS, IGLV6-57, IPO7,
ISYNA1, ITGB5, LHX1, MYO1F, NOS3, NTRK2, OGFRL1, PHC1, PIGB, PPBP, PRAF2, PRKX, PRPF18, PSG3, PTPN1, RECK, SLC27A3, TEX41, TFAP2A, TG, ULK2, WWC2, ZC2HC1C, ZCCHC24
